CPC006 MCF7 24H-BRD-K04853698-10.0
Homo sapiens, Enrichr library LINCS L1000 Chem Pert

Set type: genes differentially expressed after treatment with a drug or compound
Resource: https://clue.io/

Up-regulated or higher (226):
ABHD2, ABI2, ACTG1, ADAM28, ADAMTS7, ADCYAP1, ADH1B, AGO2, AIF1, AK2, AKIRIN2-AS1, AKR1A1, ALDOB, AMACR, AMT, AMZ2, ANKRA2, ANXA4, AP2S1, APBB2, APEH, APPBP2, AQP1, ARF4, ARHGAP11A,
ARHGEF3, ARID5B, ASAP2, ASIC2, ASMTL, ASRGL1, ATP11B, ATP1A1, ATP2B1, ATP2B2, ATP5F1D, ATP6V1C1, ATXN10, ATXN2L, BACE1, BAG4, BATF, BHLHE40, BLCAP, BNC2, BUB1, C6orf62, CACFD1, CACNG4, CACNG5,
CALU, CAPG, CAPN10, CAPRIN1, CARMIL1, CASP1, CASP6, CAT, CCDC106, CCL25, CCL5, CCR9, CD44, CD81, CDC14A, CDC14B, CDC20, CDC40, CDH10, CDHR1, CDK13, CDV3, CEP76, CERS4, CFH,
CGGBP1, CLDN7, CLIP1, CLN3, COL1A1, COLGALT2, COPZ2, CPD, CPN2, CPT1A, CREB1, CREB3L1, CRYGB, CRYZ, CTNNAL1, CYLD, CYP4A11, CYTH1, DAP, DBP, DDB1, DDX18, DHRS7, DICER1, DMD,
DNAI2, DPM2, DSG2, DTL, EDA, EDEM3, EHMT1, EI24, EIF4E, ENDOU, ENPP1, EP300, EPB41L3, EPHA3, ERGIC3, ERLIN1, ESR1, EYA1, FAIM, FBLN1, FBXL14, FOXC2, FOXF1, FOXJ2, FZD3,
GALNT1, GCAT, GGCX, GINS2, GNG5, GOLGA2, GPR107, GTF2H2B, GULP1, HADHA, HCG4B, HDC, HEMK1, HFE, HLA-DRA, HLF, HMBS, HNF4G, HOMER2, HSF1, HSP90B1, HSPA13, HSPH1, HUNK, IGHM,
INAVA, INTS3, IQGAP1, ITCH, ITGB1, JPT2, JUN, KAT7, KCND3, KCNF1, KCNK1, KCNK10, KCNK7, KHDRBS3, KHSRP, KPNA6, KRT5, LAMB1, LAP3, LAX1, LHCGR, LOXL1, MELK, MINDY2, MLN,
MPC2, NIPSNAP1, NPAT, NPM1, NUP62, OGT, OR7A5, PGGT1B, PKP3, PLCE1, PNLIPRP2, PNP, POLE2, POU5F1P4, PPAN, PPARG, PRKACA, PROS1, PRY, PSMB5, PTGES, PTK2B, PTPRC, PWP1, QPCTL,
RAB21, RAD50, REEP5, REG1CP, RENBP, RNH1, SH3BP5, SMNDC1, SPACA9, SPAG7, SYK, SYNGR3, TAF1A, TBC1D1, TMEM106C, TMEM230, TOMM70, TRAPPC3, UBE2C, UBQLN2, URI1, USP14, UTP14A, VGLL4, VWA7,
ZNF768

Down-regulated or lower (175):
OR7E47P, IGFALS, SMC4, CRB1, ZNHIT3, CD1A, GINS3, ZKSCAN4, PTPRC, COLEC11, ZNF79, ANAPC2, FLJ11292, TAF7L, TAF6, FIS1, PPIB, CDC25A, TEP1, CALM3, PRMT8, EIF4G3, ATP2A2, ANKHD1, CTSE,
OGFOD2, GRIN1, BABAM2, NPY6RP, DDOST, GUCY1A2, BCAP29, CDC6, DTX3, CACNA1C, CEACAM7, FGFR1, ASS1, GREM1, CCNK, TRAPPC6A, SACK1E, B4GALT7, GABRP, EPB41L1, CXCL2, STAT5B, PMS2P1, ANGEL2, ADGRG1,
IL6ST, AKTIP, APBB2, ARL3, CYB5B, CREBBP, IKBKE, PLK1, P2RY14, DPY19L1, ALDH6A1, CD53, DUSP4, H2BC12, CTNNA1, AAGAB, ADGRE3, AMBRA1, GABBR1, SUGCT, CCR4, CPNE3, CENPN, CD1B, KIFBP,
KLHL20, AGER, DCAKD, MACROH2A2, ADAM5, FBXO5, ARPP19, GPR161, ZNF451, ATP8B2, PAFAH1B3, ADAM20, CDKL3, DDX19A, GGA1, GAS7, BEND5, ARL1, ADSS2, RBCK1, RRS1, NT5DC2, RSU1, FHOD3, RAB3GAP1,
DIO2, EIF5A, ZNHIT6, ASTN1, IHH, BBIP1, HGF, ZNF862, ANKRD49, GGA3, IDH3A, TOR1A, BCL6, TCERG1, CACNG2, EFCAB14, BAIAP3, NRXN2, NR1H2, ATP6V1D, NISCH, GOLGB1, ATP6V0E1, FRMPD4, COPB2,
CTTN, IL17RB, AOAH, NRSN2, ADI1, ACRV1, H2AJ, CDK16, OXSM, HPCA, ATP6V0A2, UFM1, SYNE2, CDC16, DUOX2, HMGB3, PPP1R13B, AKAP7, ABCC6, ZNF821, CACNG1, CLDN18, ZNF83, P2RY2, MAP2K7,
EVA1B, EXT2, ZDHHC6, COX7B, AKAP17A, EPHB1, GTF2E2, ITIH3, DEFB1, BMP1, FH, EFNA4, CAPN9, GABPB1-IT1, FAM53B, ADGRB3, ABHD2, EMC9, GNG11, GRIK1, CYP1A1, PRSS23, ZMIZ1, FLAD1, TGFBR2
